Abemaciclib_SNU-1
Homo sapiens, Harmonizome dataset Tahoe Therapeutics Tahoe 100M Perturbation Atlas

Abemaciclib perturbation in SNU-1 cell line (Tahoe Therapeutics)

Set type: drug perturbation
Association: gene-drug perturbation associations by differential expression of gene following drug perturbation
Measurement: gene expression by RNA-seq

Increased expression (100):
- BMP2K (BMP2 inducible kinase)
- DLG1 (discs large MAGUK scaffold protein 1)
- HSPA8 (heat shock protein family A (Hsp70) member 8)
- HSP90AA1 (heat shock protein 90 alpha family class A member 1)
- HUWE1 (HECT, UBA and WWE domain containing E3 ubiquitin protein ligase 1)
- CTBP2 (C-terminal binding protein 2)
- SLC7A6 (solute carrier family 7 member 6)
- PDE4D (phosphodiesterase 4D)
- CARS1 (cysteinyl-tRNA synthetase 1)
- SRSF1 (serine and arginine rich splicing factor 1)
- MGAT5 (alpha-1,6-mannosylglycoprotein 6-beta-N-acetylglucosaminyltransferase)
- TULP4 (TUB like protein 4)
- TMEM181 (transmembrane protein 181)
- TASOR2 (transcription activation suppressor family member 2)
- STIP1 (stress induced phosphoprotein 1)
- FNDC3B (fibronectin type III domain containing 3B)
- ANXA1 (annexin A1)
- CPNE1 (copine 1)
- ELOVL5 (ELOVL fatty acid elongase 5)
- VPS50 (VPS50 subunit of EARP/GARPII complex)
- CREB3L2 (cAMP responsive element binding protein 3 like 2)
- RIOX2 (ribosomal oxygenase 2)
- ZSCAN5A (zinc finger and SCAN domain containing 5A)
- EMP1 (epithelial membrane protein 1)
- JADE1 (jade family PHD finger 1)
- TTC23 (tetratricopeptide repeat domain 23)
- EFNA5 (ephrin A5)
- DNAJC10 (DnaJ heat shock protein family (Hsp40) member C10)
- IFRD1 (interferon related developmental regulator 1)
- AP2A1 (adaptor related protein complex 2 subunit alpha 1)
- AKAP7 (A-kinase anchoring protein 7)
- SLC9D1 (solute carrier family 9 member D1)
- IL13RA1 (interleukin 13 receptor subunit alpha 1)
- TXLNA (taxilin alpha)
- FLNB (filamin B)
- ARGLU1 (arginine and glutamate rich 1)
- CAP1 (cyclase associated actin cytoskeleton regulatory protein 1)
- RAB10 (RAB10, member RAS oncogene family)
- SMURF2 (SMAD specific E3 ubiquitin protein ligase 2)
- ZMYM1 (zinc finger MYM-type containing 1)
- GNG12 (G protein subunit gamma 12)
- DST (dystonin)
- PDS5B (PDS5 cohesin associated factor B)
- PSMF1 (proteasome inhibitor subunit 1)
- ARHGEF11 (Rho guanine nucleotide exchange factor 11)
- GDI2 (GDP dissociation inhibitor 2)
- CDK8 (cyclin dependent kinase 8)
- EHMT1 (euchromatic histone lysine methyltransferase 1)
- EIF4E2 (eukaryotic translation initiation factor 4E family member 2)
- HMGA1 (high mobility group AT-hook 1)
- SMARCA2 (SWI/SNF related BAF chromatin remodeling complex subunit ATPase 2)
- VIPR1 (vasoactive intestinal peptide receptor 1)
- RNGTT (RNA guanylyltransferase and 5'-phosphatase)
- SMG6 (SMG6 nonsense mediated mRNA decay factor)
- SRGAP1 (SLIT-ROBO Rho GTPase activating protein 1)
- MAPKAP1 (MAPK associated protein 1)
- ZSWIM5 (zinc finger SWIM-type containing 5)
- ARHGAP32 (Rho GTPase activating protein 32)
- ANKRD11 (ankyrin repeat domain 11)
- RPTOR (regulatory associated protein of MTOR complex 1)
- SLC25A13 (solute carrier family 25 member 13)
- NIN (ninein)
- STAM2 (signal transducing adaptor molecule 2)
- IST1 (IST1 factor associated with ESCRT-III)
- SPPL3 (signal peptide peptidase like 3)
- SUPT3H (SPT3 homolog, SAGA and STAGA complex component)
- MAP3K14 (mitogen-activated protein kinase kinase kinase 14)
- DDX1 (DEAD-box helicase 1)
- SCFD2 (sec1 family domain containing 2)
- EXOC2 (exocyst complex component 2)
- NKTR (natural killer cell triggering receptor)
- TRIM5 (tripartite motif containing 5)
- NAP1L4 (nucleosome assembly protein 1 like 4)
- TRIM25 (tripartite motif containing 25)
- XRN2 (5'-3' exoribonuclease 2)
- RASAL2 (RAS protein activator like 2)
- NRIP1 (nuclear receptor interacting protein 1)
- MIPOL1 (mirror-image polydactyly 1)
- DIAPH1 (diaphanous related formin 1)
- ERCC6L2 (ERCC excision repair 6 like 2)
- TBK1 (TANK binding kinase 1)
- GOLM2 (golgi membrane protein 2)
- HM13 (histocompatibility minor 13)
- DOCK5 (dedicator of cytokinesis 5)
- ARF4 (ARF GTPase 4)
- ANXA2 (annexin A2)
- S100A11 (S100 calcium binding protein A11)
- TNRC6A (trinucleotide repeat containing adaptor 6A)
- FOXJ3 (forkhead box J3)
- RALGAPA2 (Ral GTPase activating protein catalytic subunit alpha 2)
- UBE2V1 (ubiquitin conjugating enzyme E2 V1)
- GBE1 (1,4-alpha-glucan branching enzyme 1)
- USP15 (ubiquitin specific peptidase 15)
- UPF3A (UPF3A regulator of nonsense mediated mRNA decay)
- TTC17 (tetratricopeptide repeat domain 17)
- MAP3K13 (mitogen-activated protein kinase kinase kinase 13)
- ZNF608 (zinc finger protein 608)
- MARK2 (microtubule affinity regulating kinase 2)
- SS18 (SS18 subunit of BAF chromatin remodeling complex)
- IQCJ (IQ motif containing J)

Decreased expression (100):
- PTMA (prothymosin alpha)
- GAPDH (glyceraldehyde-3-phosphate dehydrogenase)
- VCL (vinculin)
- HSP90B1 (heat shock protein 90 beta family member 1)
- ADAM10 (ADAM metallopeptidase domain 10)
- SCD (stearoyl-CoA desaturase)
- PABPC1 (poly(A) binding protein cytoplasmic 1)
- CPED1 (cadherin like and PC-esterase domain containing 1)
- RPS6 (ribosomal protein S6)
- IMMP2L (inner mitochondrial membrane peptidase subunit 2)
- FOXP1 (forkhead box P1)
- LDHA (lactate dehydrogenase A)
- TXNRD1 (thioredoxin reductase 1)
- RBMS3 (RNA binding motif single stranded interacting protein 3)
- SLC38A2 (solute carrier family 38 member 2)
- RBM39 (RNA binding motif protein 39)
- EEF2 (eukaryotic translation elongation factor 2)
- SOX6 (SRY-box transcription factor 6)
- RPL11 (ribosomal protein L11)
- TMSB4X (thymosin beta 4 X-linked)
- HSP90AB1 (heat shock protein 90 alpha family class B member 1)
- ERO1A (endoplasmic reticulum oxidoreductase 1 alpha)
- NFAT5 (nuclear factor of activated T cells 5)
- NBEA (neurobeachin)
- B3GALT1 (beta-1,3-galactosyltransferase 1)
- TJP1 (tight junction protein 1)
- S100A6 (S100 calcium binding protein A6)
- AHNAK (AHNAK nucleoprotein)
- RPL35A (ribosomal protein L35a)
- PGK1 (phosphoglycerate kinase 1)
- BMP10 (bone morphogenetic protein 10)
- RPL12 (ribosomal protein L12)
- GOLGA4 (golgin A4)
- B2M (beta-2-microglobulin)
- RPL31 (ribosomal protein L31)
- NFIA (nuclear factor I A)
- LOC112694756 (uncharaterized LOC112694756)
- RPS12 (ribosomal protein S12)
- INPP4B (inositol polyphosphate-4-phosphatase type II B)
- RPLP1 (ribosomal protein lateral stalk subunit P1)
- RPL26 (ribosomal protein L26)
- SMC3 (structural maintenance of chromosomes 3)
- ENO1 (enolase 1)
- PKM (pyruvate kinase M1/2)
- RPS23 (ribosomal protein S23)
- RPLP0 (ribosomal protein lateral stalk subunit P0)
- RPS19 (ribosomal protein S19)
- NAP1L1 (nucleosome assembly protein 1 like 1)
- RPS13 (ribosomal protein S13)
- TBL1XR1 (TBL1X/Y related 1)
- CALM2 (calmodulin 2)
- TPT1 (tumor protein, translationally-controlled 1)
- GCNT1 (glucosaminyl (N-acetyl) transferase 1)
- EVI5 (ecotropic viral integration site 5)
- DPYD (dihydropyrimidine dehydrogenase)
- CITED2 (Cbp/p300 interacting transactivator with ED-rich tail 2)
- SSBP2 (single stranded DNA binding protein 2)
- CACNB4 (calcium voltage-gated channel auxiliary subunit beta 4)
- SQSTM1 (sequestosome 1)
- CAMTA1 (calmodulin binding transcription activator 1)
- PFN1 (profilin 1)
- DUSP4 (dual specificity phosphatase 4)
- CENPF (centromere protein F)
- HSPA5 (heat shock protein family A (Hsp70) member 5)
- NPAS2 (neuronal PAS domain protein 2)
- ACTG1 (actin gamma 1)
- WSB1 (WD repeat and SOCS box containing 1)
- HSPD1 (heat shock protein family D (Hsp60) member 1)
- POTEF (POTE ankyrin domain family member F)
- ECT2 (epithelial cell transforming 2)
- ZMYM2 (zinc finger MYM-type containing 2)
- ZEB1 (zinc finger E-box binding homeobox 1)
- STAT1 (signal transducer and activator of transcription 1)
- SRRM2 (serine/arginine repetitive matrix 2)
- PNISR (PNN interacting serine and arginine rich protein)
- ZBTB20 (zinc finger and BTB domain containing 20)
- TOP2A (DNA topoisomerase II alpha)
- RPL7A (ribosomal protein L7a)
- RPS3 (ribosomal protein S3)
- AKAP9 (A-kinase anchoring protein 9)
- CD47 (CD47 molecule)
- SET (SET nuclear proto-oncogene)
- RPL37A (ribosomal protein L37a)
- GARS1 (glycyl-tRNA synthetase 1)
- RPL27A (ribosomal protein L27a)
- RPS25 (ribosomal protein S25)
- CANX (calnexin)
- CSDE1 (cold shock domain containing E1)
- ARID4B (AT-rich interaction domain 4B)
- UBE2D3 (ubiquitin conjugating enzyme E2 D3)
- RPLP2 (ribosomal protein lateral stalk subunit P2)
- SEPTIN7 (septin 7)
- TRERF1 (transcriptional regulating factor 1)
- ARL4C (ARF like GTPase 4C)
- BNIP3L (BCL2 interacting protein 3 like)
- RB1CC1 (RB1 inducible coiled-coil 1)
- TNRC6B (trinucleotide repeat containing adaptor 6B)
- CRIM1 (cysteine rich transmembrane BMP regulator 1)
- NUCKS1 (nuclear casein kinase and cyclin dependent kinase substrate 1)
- RPL36 (ribosomal protein L36)
